Organism: Homo sapiens
Source: Enrichr library LINCS L1000 Chem Pert
Set type: genes differentially expressed after treatment with a drug or compound
Resource: https://clue.io/

Up-regulated or higher (7):
ENPP1 PRPF4 DHRS12 DOCK6 CDC14B BAIAP3 NPHS1

Down-regulated or lower (13):
- ADRA2A (adrenoceptor alpha 2A)
- AHNAK (AHNAK nucleoprotein)
- CACNA1I (calcium voltage-gated channel subunit alpha1 I)
- CCDC33 (coiled-coil domain containing 33)
- CCDC40 (coiled-coil domain 40 molecular ruler complex subunit)
- CEP85 (centrosomal protein 85)
- CUL4B (cullin 4B)
- DCP1A (decapping mRNA 1A)
- DCPS (decapping enzyme, scavenger)
- DLK2 (delta like non-canonical Notch ligand 2)
- FHL1 (four and a half LIM domains 1)
- HSPG2 (heparan sulfate proteoglycan 2)
- NOP14-AS1 (NOP14 antisense RNA 1)

Set: CPC015 MCF7 6H-etomidate-10.0
